Ezh2 Small intestinal crypts Knockout GSE81576
Mus musculus, Enrichr library RNA-Seq Disease Gene and Drug Signatures from GEO

Study: GSE81576
Set type: genes differentially expressed between conditions of a GEO RNA-seq study
Resource: http://www.ncbi.nlm.nih.gov/geo/

Up-regulated or higher (498):
Abhd2, Acat1, Ace, Ace2, Acsl5, Actb, Actg1, Actn4, Actr3, Add3, Agr2, Ak2, Akr1a1, Aldh18a1, Aldh1b1, Aldob, Anp32b, Anpep, Anxa2, Anxa4, Ap2m1, Apoa1, Apoa4, Apol10a, Aqp1,
Arcn1, Arf1, Arf4, Arhgdia, Arl6ip1, Atp1a1, Atp1b1, Atp2a2, Atp5f1a, Atp5f1b, Atp5mc3, Atp5pb, Atp5po, Atxn7l3b, B2m, Baz1b, Bdh1, Bsg, Btf3, Bzw1, Calm1, Calm2, Calm3, Calr, Canx,
Caprin1, Ccl6, Ccnd1, Ccnd2, Cct2, Cct3, Cct5, Cct7, Cct8, Cd24a, Cd74, Cdc42, Cdca7, Cdh1, Cdh17, Cdk4, Cdv3, Cdx1, Celf1, Cfl1, Chchd2, Chd4, Ckmt1, Clca3b, Clca4b,
Cldn15, Cldn2, Cldn7, Clint1, Cltc, Cluh, Cnbp, Cnn3, Cnot1, Copb2, Cps1, Crip1, Cs, Csnk1a1, Ctnna1, Ctnnb1, Ctnnd1, Cyb5b, Cyc1, Dag1, Dazap2, Ddb1, Ddx17, Ddx21, Ddx6,
Defa31, Defa17, Defa23, Defa24, Defa3, Dhx9, Dmbt1, Dnaja1, Dnmt1, Dsp, Dstn, Dynll2, Eef1a1, Eef1b2, Eef1g, Eef2, Eif1, Eif2s3x, Eif3b, Eif3c, Eif3f, Eif4a-ps4, Eif4a1, Eif4b, Eif4g1,
Eif4g2, Eif4h, Eif5a, Elf3, Eno1b, Enpep, Epcam, Erdr1x, Ewsr1, Ezr, Fabp2, Fam120a, Fasn, Fau, Fcgbp, Fkbp4, Fth1, Ftl1, G3bp1, Gapdh, Gdi2, Gfpt1, Glud1, Rps18-ps6, Gm10275,
Rps18-ps5, Gm12918, Gm13394, Gm15427, Gm15459, Gm15500, Defa33, Gm28438, Ahcyl, Rps7-ps3, Gm7536, Gm8355, Gmds, Gna11, Gnas, Gnb1, Gnb2, Golm1, Guca2a, H1f0, H2-D1, H2-K1, H2az1, H3f3a, H3f3b,
Hadh, Hcfc1, Hdgf, Hdlbp, Hmga1b, Hmgb1, Hmgb2, Hmgn1, Hnf4a, Hnrnpa1, Hnrnpa2b1, Hnrnpa3, Hnrnpab, Hnrnpc, Hnrnpf, Hnrnpk, Hnrnpl, Hnrnpm, Hnrnpu, Hnrnpul2, Hsp90aa1, Hsp90ab1, Hsp90b1, Hspa4, Hspa5,
Hspa8, Hspa9, Hspd1, Hspe1, Hsph1, Hyou1, Idh3a, Ifi27l2b, Ifitm3, Impdh2, Ipo5, Kpnb1, Krt19, Krt20, Krt8, Lamp1, Larp1, Lasp1, Ldha, Lgals2, Lgals4, Lgals9, Lman2, Lrrc59, Ly6e,
Lypd8, Maoa, Mapk1, Mat2a, Mcm5, Mcm6, Mcm7, Mdh1, Mdh2, Me2, Mgam, Mid1, Misp, Mlec, Mmp7, Morf4l1, Mptx1, Mptx2, Mrfap1, mt-Atp6, mt-Co2, mt-Co3, mt-Cytb, mt-Nd1, mt-Nd2,
mt-Nd4, mt-Nd5, mt-Nd6, Mtch2, Mthfd1, Muc13, Mybbp1a, Myh9, Myl6, Myo1a, Naca, Nars1, Nedd4, Nherf1, Nlrp6, Nme2, Nolc1, Nono, Npm1, Nsun2, Nucleolin, Oat, Oaz1, Odc1, Ogdh,
Olfm4, P4hb, Pa2g4, Pabpc1, Pcbp1, Pcbp2, Pcna, Sis, Pdha1, Pdia3, Pdia4, Pdia6, Pfn1, Pgam1, Pgk1, Phb2, Pigr, Pkm, Pla2g2a, Plac8, Plcb3, Ppia, Ppp1ca, Ppp1r1b, Ppp2ca,
Prdx1, Prelid1, Prkar2a, Prpf19, Prpf8, Prrc2a, Psmb8, Psmd2, Psme2, Ptbp1, Ptges3, Ptma, Ptms, Ptprf, Pycard, Rab1a, Rac1, Rack1, Rad23b, Raly, Ran, Rangap1, Rbbp4, Rbbp7, Rbm3,
Rcc2, Reg4, Retnlb, Rfk, Rhoa, Rims4, Rpl10, Rpl10a, Rpl11, Rpl12, Rpl13, Rpl13a, Rpl14, Rpl15, Rpl17, Rpl18, Rpl18a, Rpl19, Rpl21, Rpl22, Rpl23, Rpl23a, Rpl24, Rpl26, Rpl27a,
Rpl28, Rpl28-ps1, Rpl29, Rpl3, Rpl3-ps1, Rpl31, Rpl32, Rpl34, Rpl35, Rpl36a, Rpl37a, Rpl38, Rpl39, Rpl4, Rpl41, Rpl6, Rpl7, Rpl7a, Rpl8, Rpl9, Rplp0, Rplp1, Rplp2, Rps10, Rps11,
Rps12, Rps12-ps3, Rps13, Rps14, Rps15, Rps15a, Rps16, Rps17, Rps18, Rps19, Rps2-ps10, Rps20, Rps23, Rps23-ps1, Rps24, Rps25, Rps26, Rps27, Rps27a, Rps28, Rps29, Rps3, Rps3a1, Rps4x, Rps5,
Rps6, Rps6-ps4, Rps6ka1, Rps7, Rps8, Rps9, Rpsa, Rpsa-ps10, Rrbp1, Rrm1, Sdha, Sdhd, Sec31a, Selenop, Serbp1, Serf2, Serinc3, Serp1, Set, Sf3b3, Sfpq, Slc25a15, Slc25a3, Slc25a5, Slc5a1,
Smim24, Smoc2, Spink4, Spint2, Sptan1, Sptbn1, Srrm2, Srsf1, Srsf2, Srsf3, Ssr3, Ssrp1, Stard10, Stip1, Stmn1, Stt3b, Surf4, Tagln2, Taldo1, Tardbp, Tcp1, Tff3, Tfrc, Tgm2, Thrap3,
Tkt, Tle5, Tmbim6, Tmed2, Tmpo, Tmsb4x, Tns3, Top2a, Tpd52, Tpi1, Tpm3, Tpt1, Tpt1-ps3, Tra2b, Trim28, Tspan8, Tuba1b, Tuba1c, Tubb5, Tubb4b, Txn1, Txndc5, U2af2, Uba1, Uba52,
Ubb, Ubc, Ube2d3, Ucp2, Uhrf1, Uqcrc1, Uqcrc2, Vasp, Vcp, Vdac1, Vdac2, Vdr, Vil1, Ybx1, Ybx3, Ywhab, Ywhae, Ywhah, Ywhaq, Ywhaz, Zfp36l2, Zfp706, Zg16

Down-regulated or lower (497):
Phc3, Ang, Kif21b, Gm14094, Ankrd16, Rps3a2, Insrr, Gigyf1, Pygl, Defa22, Eif2s3y, Col6a2, Lipo3, Tmem181a, D3Ertd751e, Steap4, Jmjd1c, Mtcp1, Fbln2, Irag2, Ino80d, Kdm7a, H2-T27, Zfp239, Gpm6a,
Ighm, Gm10240, Akr1c19, Gm8113, H3f3c, Hook3, Slc38a6, Gm43540, Gm4631, Nfkbiz, Plpp3, Trpm7, Zgrf1, Xrn1, Kit, Pcf11, Nr1d2, Gm29216, Ighg2b, Gm10123, Cntrl, Defa37, Pnma8b, Pkd2, Zmym6,
Baz2b, Pou2af3, Btnl6, Gm10163, Eif4a2, Gm21244, Krit1, Col18a1, Nopchap1, Psg16, Defa20, Rnasel, Gm8108, Fam135a, Atr, Zfp966, GM21897, Gsdmc3, Cnbd2, Mysm1, Rpl36-ps12, 2610008E11Rik, G2e3, Akr1b10, Mis18bp1,
Uba52rt, Zfp976, Rbm33, Best2, Tmem161b, Cfh, Tgfbr3l, Elapor1, Sh2d7, Trip11, Metap1d, Abcc3, Gm13456, Zfp973, Rictor, Arap2, C3, Etl4, Igfbp5, Qsox1, Nemp1, Chi3l1, Rsbn1l, Gm16867, Fkbp9,
Clk1, Ttc14, Pax5, Erbb3, Dcn, Eif3j1, RP23-313J14, Nfat5, Ighd, Fgd4, C4b, Cd79a, Slc30a2, Slc12a2, Ahnak2, Cep162, Uvssa, Pnp2, RP23-325D10, Zc3h6, Fam3d, Defa41, Gm10036, Rpl17-ps9, Gm3696,
Gan, GM13225, Zbed6, Abca7, Pkhd1l1, Rnpc3, Mctp2, Tmed2b, Gm42927, Defa32, Strip2, Prpf39, Sqor, Ddr2, Fam76b, Gsdmc4, Rpl15-ps3, Nupr1, Zbtb26, Sema4g, Phf20l1, Tnrc6a, Akap11, Zfp101, Tlr1,
Rplp0-ps1, Akap9, Fbxl20, Neil3, Cenpf, Defa30, Elk4, Aspm, Trpm2, Zmym5, Ago3, Lars2, Trim39, GM21750, Arhgef38, Rpl15-ps6, Itga4, Scai, H2-Ob, Rc3h2, H2-Eb1, Gvin5, Yod1, Cd22, Rps15a-ps8, Rps15a-ps5,
Socs3, Mapk8ip3, Uty, Tet2, mt-Co1, Ezh2, Gm45140, Srsf5, Cdk5rap1, Myof, Tbc1d9, 9930111J21Rik2, Gpc3, Tia1, Avil, Gm14296, Cpa6, Cep295, Slc6a9, Chd6, Vcp-rs, Igkc, Dclk1, Arhgap31,
Cmbl, Pcmtd1, mt-Nd3, Arhgap12, Rps2, Noct, Rpl30-ps9, AY761184, Rbm4b, Rec8, Gm10076, Zbtb37, C1s1, Slc39a4, Zfp488, Psd3, Slc44a4, Gm42857, Rpl27-ps3, Ints6l, Cd79b, N4bp2, Hacl2, Thbs1, Rabgap1l,
Tifa, Zfp386, Ptbp2, Ttc39b, Pou2af1, Zfp970, Or51ab3, Knl1, Gm17132, Pcsk9, Gm42715, Col6a1, Gm16011, Bltp1, Rps4l, Ccnt2, Gm20605, Rps3a3, Hook1, Crebrf, Fcgbpl1, Gm3373, Sltm, Extl1, Leng8,
Gas7, Ivns1abp, Reps2, D930048N14Rik, Gsdmc2, Zfp867, Mdm4, Bco2, Spib, Defa34, Gm7809, Slc26a3, Lyz2, Lpl, Defa29, Rora, Acvr1c, Naip6, Gcc2, Zfp788, Sntb1, Vps13b, Brca2, Ccnl2, Hnrnpdl,
Tmem72, Slc1a4, Ms4a1, Zc3h7a, Six4, Acacb, Gm8730, Upf3b, Pik3c2b, Fnbp1l, Gm10709, Srp54a, Cyp1a1, Spock2, Gm9625, Guf1, Defa40, Gpi-ps, Zbtb20, Cep44, AC132444, Niban3, Zfp760, Gm42669, Smg1,
Resf1, Slpi, Itga2, Gm6136, Lamb1, H2-T23, Snx20, Saa3, Cd19, Ubxn10, Myh11, Gcg, Glt1d1, Epm2aip1, Fnbp4, Cp, Vamp1, Zfp871, Slc15a2, Arid4b, Tbce, Hvcn1, Cep85, Entpd4b, Fmo1,
Colec12, Gm38356, Sprr2a2, Vamp2, Slc7a11, Ubxn7, Gm45038, Klk1b22, Gm12901, Dock9, Gm14165, Duox2, Rps12-ps4, Zfc3h1, Entpd4, Gm13370, Usp53, Rpl10-ps3, L1cam, Alpk1, Zfp868, Gm8420, Cxadr, Cd14, Rbp7,
Golgb1, Gm8276, Tnfrsf14, Ces1b, Gbp6, Defa5, Gm42785, Gm6710, Gm14681, Fam177a, Mcpt1, Ppp4r1l-ps, Rccd1, Slk, Akr1b8, Naip3, Me3, Ptprc, Paxbp1, 9330151L19Rik, Naip1, Appl2, Nfasc, Aff4, Nlrc4,
6820431F20Rik, Dynlt1c, Rab3gap1, Vill, Cspp1, Dhtkd1, Deptor, Itga1, Rsrp1, Habp2, Mtx3, Klhl24, Gm9794, Gm12669, Cep70, Wdr54, Mbnl2, Cmah, Pla2g2f, Plcb2, Ptprt, Dnah8, Gpcpd1, Fmo2, Rnase1,
Ccdc50, Impact, Trpm5, Tnfrsf22, Kdm5a, Fnip1, Atrx, Gm17131, Gm5869, Sting1, Onecut2, Ncapg2, Notch4, Cpne1, Lnpep, Ubn2, GM10040, Zfp1009, Defa35, Slc16a7, Sfi1, Clca3a1, Ddx3y, Ktn1, Slc2a4rg-ps,
Lrrc31, Clk4, Ahcy, Zkscan8, Mki67, Gm37515, Gm43498, Zfp950, Gm10167, Zscan26, Hmga1, Luc7l3, Gadd45g, Bambi, Tdrd1, Tmem116, Tcirg1, Pnliprp2, Chd9, Abcg8, Zfp329, Pou2f1, AW549877, Rps13-ps1, Neb,
Vldlr, Cpt1a, Heg1, Rnf152, 4833420G17Rik, Arsb, Lyz1, Tmem181b-ps, Unc93b1, Trp53inp1, Zfp1006, Zfp125, Ncf2, Ccnl1, Fgf1, Zfp518a, Ocel1, Gm12191, Gm3508, Pnisr, Ogt, Kdm5d, Lgmn, Slc39a8, Itln1,
Gm13722, Cd59b, Gm6644, Rnf32, Miga1, Sgip1, Cpeb4, Trf, Defa27, Ca4, Phkb, Pla2g4c, Mical1, Tasor, Col3a1, Gm14391, Gm7206, Muc16, Gm4294, Rps12l1, GM9864, Lama5
